Gene list: CPC019 PC3 6H-BRD-K60067222-10.0
Species: Homo sapiens
Database: Enrichr library LINCS L1000 Chem Pert
Set type: genes differentially expressed after treatment with a drug or compound
Resource: https://clue.io/

Up-regulated or higher (26):
ADH5 APOE ATF1 ATXN2L CA4 CAPRIN1 CCDC144A CES2 CHD3 CLEC7A COPS8 DSP ELK4 FBXO11 HDAC6 HNRNPH3 HSD17B11 ICA1 IKBKB IL27RA KBTBD11 L1CAM LRPAP1 NOS3 PTK2B
VPS26C

Down-regulated or lower (24):
MYO1F, PLVAP, RFPL2, PLS3, PLOD2, ECD, PLXNB1, APOBEC3G, SIKE1, PODXL, PLA2G4A, BIRC3, PLXNA1, RRP1B, GP2, BBS4, RNASEH2A, PLSCR4, PLP1, SLC22A1, PLXDC1, PRX, SOD2, SRGN
